Set: 6hr nitrofurazone
Species: Rattus norvegicus
Database: Enrichr library TG GATES 2020
Set type: genes differentially expressed in rat or human cells and tissues after a compound
Resource: https://toxico.nibiohn.go.jp/english/

Genes (641):
Abcc4, Abcg5, Ackr4, Acot4, Acss2, Acyp1, Adamts7, Adh4, Adipor2, Adpgk, Adra1b, Adrm1, Aen, Afg2b, Afg3l2, Ahsa1, Aimp2, Ak6, Akap1, Akap8, Akr1b15, Akr7a3, Aldh1b1, Aldoa, Alg2,
Alkbh1, Als2cl, Anapc16, Anapc2, Angptl2, Ankrd46, Anpep, Apex1, Aqp8, Arhgap26, Arhgef19, Arhgef26, Arpin, Arpp19, Arrdc3, Asf1a, Asl, Asns, Atad3a, Atf1, Atf4, Atf5, Avpr1a, B3gnt2, B4galnt1,
Bbs2, Bcar3, Bcat2, Bcl2l1, Bcl6, Bend3, Bfar, Bhlhe40, Bmal1, Bmf, Bop1, Btbd2, Bud23, Bzw2, C5h1orf50, C7h19orf25, Ca2, Ca3, Carhsp1, Cars1, Cavin3, Ccdc25, Ccnd1, Cct6a, Cd1d1,
Cdc25b, Cdc40, Cdkn2aip, Cebpz, Cep44, CGCT, Cgrrf1, Chac1, Chic1, Chka, Chpf2, Ciapin1, Cited2, Cldn3, Clock, Clpx, Cnn3, Coq10a, Coq8a, Cpped1, Crebzf, Creg1, Cryl1, Ctps1, Cxcl12,
Cybb, Cyfip2, Cyp26b1, Cyp7a1, Cyp8b1, Dbp, Ddhd1, Ddx18, Ddx21, Ddx31, Deptor, Dhrs3, Dhx30, Dhx36, Dhx9, Dimt1, Dipk2a, Dnajc12, Dnajc2, Dnajc21, Dph5, Dpy19l3, Drgx, Dtwd2, E2f5,
Eaf1, Ecpas, Eef1akmt2, Eef1e1, Eif1a, Eif2b3, Eif2s1, Eif3b, EIF3J1, Eif4e2, Elapor1, Elavl1, Emc6, Enpp2, Entpd5, Epb41, Eprs1, Ercc6, Erg28, Esrrg, Etnk2, Extl1, Fabp12, Fabp7, Fads1,
Fam110c, Fam20c, Fam89a, Fam98a, Fastkd5, Fat1, Fbxl5, Fbxo30, Fdft1, Fdps, Fgf1, Fgf21, Fgfr2, Fmo1, Ftsj3, Fzr1, G0s2, Gabarapl1, Galm, Gar1, Gas5, Gck, Gclc, Gclm, Gdf15,
Gemin4, Ghitm, Gin1, Gjb2, GM50478, Gmfb, Gmps, Gnat1, Gne, Gnl2, Gnl3, Golm1, Golph3l, Got1, Gpat4, Gpatch4, Gprc5c, Gsr, Gsta3, Gstp1, Gtf2h1, Gtpbp4, Gucy1b2, H6pd, Hacd3,
Hagh, Hamp, Hdac11, Hdhd3, Hdip1, Heatr1, Heatr3, Hes6, Hjv, Hmgcr, Hmgcs1, Hmox1, Homer1, Hsd17b2, Hspb8, Hsph1, Htatip2, Hycc2, Iars1, Idnk, Ier3, Ifit2, Ifrd1, Igfbp2, Igsf11,
Il1a, Il33, Impact, Impdh2, Inhbe, Inmt, Insig2, Ip6k2, Ipo11, Ipo5, Ipo7, Ireb2, Irf1, Irx1, Isg20, Islr, Itga7, Itgb5, Josd1, Jup, Kat14, Kctd2, Kctd20, Kctd5, Kctd6,
Kctd9, Kdm6b, Keap1, Khnyn, Kiaa1671, Kif21a, Klf12, Klhl21, Kpna4, Krr1, Kti12, Kxd1, Lasp1, Ldlr, Lgalsl, Lgsn, Lims2, Lmo7, Lnx2, LOC100361067, LOC100909675, LOC100912041, LOC102546992, LOC102547700, LOC102549203,
LOC102550246, Lrat, Lrp11, Lss, Ltv1, Lysmd2, Mab21l3, Macir, Maff, Mafg, Mafk, Mapk1, Mapkapk3, Mars1, Mat2a, Mbnl2, Mcm6, Mcpt1, Mdm2, Me1, Med7, Mest, Mex3b, Mgam, Mif,
Mims2, Mix23, Mknk2, Mmd2, Morc2, Mospd3, Mpzl2, Mrpl47, Mrps18b, Mrps2, Mtap, Mtx3, Mybbp1a, Mybl1, Myc, Naa15, Nadk2, Nampt, Nars1, Nat8, Nat8f4, Nat8f5, Ncapd2, Ncbp1, Ncdn,
Ndc1, Ndst1, Ndufaf4, Nectin1, Nectin2, Cdk8, Nek6, Net1, Nfe2, Nherf1, Nifk, Nip7, Nkiras1, Nle1, Nme3, Nnmt, Nob1, Noc2l, Nol8, Nol9, Nolc1, Nop16, Nop2, Nop56, Nop58,
Nop9, Nox4, Slc66a1, Nploc4, Nqo1, Nr1i3, Nrg1, Nsfl1c, Nsmce3, Nsun2, Nucleolin, Nudt4, Nup153, Oaf, Optn, Osgin1, Otud4, Otud6b, P2rx7, Pa2g4, Pafah1b2, Pak1ip1, Paqr7, Parp16, Pbsn,
Pde4b, Pdhx, Pdlim1, Pdp2, Pelo, Per2, Pes1, Pgam5, Phf23, Phgdh, Pik3r1, Pip4p2, Pkdcc, Pla2g12a, Plekhb1, Plin2, Pls1, Pno1, Pnpla3, Polr1a, Polr1b, Polr1e, Polr1f, Polr3g, Poteml2,
Ppan, Ppat, Ppcs, Ppil3, Ppp1r26, Ppp1r3b, Ppp2r5e, Pprc1, Prcd, Prelid3b, Prkag2, Prkci, Prmt2ip, Prmt3, Prpf38b, Prpf4b, Psat1, Psmc5, Psmd12, Psmd14, Psmd7, Psmg2, Ptpn21, Ptprf, Ptrh2,
Pus1, Pus7l, Pusl1, Qtrt1, Rab33b, Rab5b, Rab5if, Rabggtb, Rad17, Raf1, Ranbp2, Rangap1, Rapgef4, Rars1, Rasip1, Rbm34, Rcbtb2, Rcc2, Rdh5, Reps2, Rffl, Rgs4, Rhobtb1, Rhpn2, Riox1,
Rmp24, Rnf141, Rnps1, Rpf2, Rpp38, Rprm, Rrp1, Rrp12, Rrp15, Rrp8, Rrs1, Rxra, Sars1, Sash1, Scaf11, Sdad1, Sec14l2, Sema4g, Sephs2, Serpina7, Setd4, Sh2d4a, Shank2, Shisa3, Siva1,
Slc11a2, Slc13a4, Slc16a1, Slc16a12, Slc17a3, Slc1a4, Slc20a1, Slc22a19, Slc25a23, Slc25a25, Slc25a48, Slc26a1, Slc29a1, Slc30a1, Slc35a3, Slc35e3, Slc38a2, Slc3a2, Slc43a1, Slc44a4, Slc48a1, Slc6a9, Slc7a1, Slc7a11, Slco1a1,
Slco1a4, Slco2a1, Smg5, Smim1, Smim26, Smlr1, Smoc1, Smpdl3a, Snap29, Snx10, Sowahb, Spink1, Spsb1, Sqstm1, Srebf2, Srfbp1, Srpk1, Srsf2, Srsf5, Srsf6, Srxn1, St8sia3, Stard4, Stat3, Steap3,
Sulf2, Sult2a2, Svil, Taf4b, Tars1, Tars3, Tbc1d15, Tbc1d31, Tbl3, Tcerg1, Tcf19, Tef, Tefm, Tfb1m, Tfb2m, Tfe3, Tfrc, Tgfa, Tgif1, Tgs1, Thg1l, Thnsl2, Thrsp, TIC1, Timcc,
Timm17a, Timm8a1, Timm9, Tm2d3, Tma16, Tmcc1, Tmem176b, Tmem185b, Tmem218, Tmem41a, Tmem62, Tmem98, Tnfrsf1a, Tnpo1, Tnrc6a, Tom1l2, Tomm20, Tomm5, Tor3a, Tppp, Traf3ip2, Trak2, Trib3, Trim32, Trim37,
Trmt1, Trmt6, Trmt61a, Tsc22d1, Tsen2, Tsku, Tspyl4, Tsr1, Ttc36, Tuba4a, Tubb2a, Tubb4b, Txnrd1, U2af1, Ube2f, Ube2o, Ubqln3, Ubr4, Ufd1, Ugdh, Ugt2b7, Ulk2, Umps, Unkl, Usp10,
Usp14, Usp2, Usp33, Utp14a, Utp20, Utp25, Utp4, Utp6, Wasf1, Wdr12, Wdr3, Wdr43, Wdr74, Wdr91, Wee1, Wsb1, Wwc3, Xpo4, Xpot, Yars1, Ybx3, Ypel3, Ypel5, Ywhag, Zbtb35,
Zc3h15, Zdhhc7, Zfand2a, Zfand5, Zfas1, Zfp385b, Zfp518b, Zfp568, Zfp618, Zfp639, Zfp764l1, Zfpm1, Zfyve21, ZMIZ1OS1, Zmynd19, Znrd2
